Organism: Homo sapiens
Source: Enrichr library LINCS L1000 Chem Pert
Set type: genes differentially expressed after treatment with a drug or compound
Resource: https://clue.io/

Up-regulated or higher (95):
- ADAM23 (ADAM metallopeptidase domain 23)
- ADAMTS7 (ADAM metallopeptidase with thrombospondin type 1 motif 7)
- ADGRB1 (adhesion G protein-coupled receptor B1)
- AKR1D1 (aldo-keto reductase family 1 member D1)
- AKT3 (AKT serine/threonine kinase 3)
- ANKRD12 (ankyrin repeat domain 12)
- AOX1 (aldehyde oxidase 1)
- APOBR (apolipoprotein B receptor)
- APOC4 (apolipoprotein C4)
- APOE (apolipoprotein E)
- ARHGDIA (Rho GDP dissociation inhibitor alpha)
- ARL3 (ARF like GTPase 3)
- ARTN (artemin)
- ASCL1 (achaete-scute family bHLH transcription factor 1)
- ASGR2 (asialoglycoprotein receptor 2)
- ASH1L (ASH1 like histone lysine methyltransferase)
- ATF4 (activating transcription factor 4)
- ATP5PO (ATP synthase peripheral stalk subunit OSCP)
- ATP6V0C (ATPase H+ transporting V0 subunit c)
- ATP6V0E1 (ATPase H+ transporting V0 subunit e1)
- AURKA (aurora kinase A)
- BAHD1 (bromo adjacent homology domain containing 1)
- BAX (BCL2 associated X, apoptosis regulator)
- BCL2L10 (BCL2 like 10)
- BCL7A (BAF chromatin remodeling complex subunit BCL7A)
- BLNK (B cell linker)
- BLOC1S1 (biogenesis of lysosomal organelles complex 1 subunit 1)
- BRCA2 (BRCA2 DNA repair associated)
- BTBD7 (BTB domain containing 7)
- C5 (complement C5)
- CACYBP (calcyclin binding protein)
- CALM1 (calmodulin 1)
- CAPNS1 (calpain small subunit 1)
- CASP6 (caspase 6)
- CD44 (CD44 molecule (IN blood group))
- CD55 (CD55 molecule (Cromer blood group))
- CENPM (centromere protein M)
- CIB2 (calcium and integrin binding family member 2)
- CNOT8 (CCR4-NOT transcription complex subunit 8)
- CR2 (complement C3d receptor 2)
- CYFIP1 (cytoplasmic FMR1 interacting protein 1)
- DAP (death associated protein)
- DENR (density regulated re-initiation and release factor)
- DPT (dermatopontin)
- EIF1 (eukaryotic translation initiation factor 1)
- ERAP1 (endoplasmic reticulum aminopeptidase 1)
- ERG (ETS transcription factor ERG)
- ETV5 (ETS variant transcription factor 5)
- FBXO11 (F-box protein 11)
- FGFR2 (fibroblast growth factor receptor 2)
- FOXC2 (forkhead box C2)
- FOXJ3 (forkhead box J3)
- FPGS (folylpolyglutamate synthase)
- FUBP1 (far upstream element binding protein 1)
- GBE1 (1,4-alpha-glucan branching enzyme 1)
- GNG5 (G protein subunit gamma 5)
- GPATCH8 (G-patch domain containing 8)
- GPRASP3 (G protein-coupled receptor associated sorting protein family member 3)
- GYS1 (glycogen synthase 1)
- GZMK (granzyme K)
- H2BC21 (H2B clustered histone 21)
- HEMK1 (HemK methyltransferase 1, mitochondrial release factors N(5)-glutamine)
- HESX1 (HESX homeobox 1)
- HFE (homeostatic iron regulator)
- HLA-DRA (major histocompatibility complex, class II, DR alpha)
- HNRNPH2 (heterogeneous nuclear ribonucleoprotein H2)
- HSPH1 (heat shock protein family H (Hsp110) member 1)
- IFI44L (interferon induced protein 44 like)
- IFT81 (intraflagellar transport 81)
- IGHM (immunoglobulin heavy constant mu)
- INF2 (inverted formin 2)
- MAN2B1 (mannosidase alpha class 2B member 1)
- NCK2 (NCK adaptor protein 2)
- NOLC1 (nucleolar and coiled-body phosphoprotein 1)
- PHC1 (polyhomeotic homolog 1)
- POLR1HASP (POLR1H antisense, pseudogene)
- PTK2B (protein tyrosine kinase 2 beta)
- SASH3 (SAM and SH3 domain containing 3)
- SEC22B (SEC22 homolog B, vesicle trafficking protein)
- SLC25A46 (solute carrier family 25 member 46)
- SNX6 (sorting nexin 6)
- SPATA6 (spermatogenesis associated 6)
- TRIB3 (tribbles pseudokinase 3)
- ZNF783 (zinc finger protein 783)
- ZNF839 (zinc finger protein 839)
- ZNF84 (zinc finger protein 84)
- ZNF862 (zinc finger protein 862)
- ZNF93 (zinc finger protein 93)
- ZP2 (zona pellucida glycoprotein 2)
- ZPBP (zona pellucida binding protein)
- ZRSR2 (zinc finger CCCH-type, RNA binding motif and serine/arginine rich 2)
- ZSCAN12 (zinc finger and SCAN domain containing 12)
- ZSCAN16 (zinc finger and SCAN domain containing 16)
- ZYX (zyxin)
- ZZEF1 (zinc finger ZZ-type and EF-hand domain containing 1)

Down-regulated or lower (82):
AP2S1, GNAT1, CALY, CCL18, NPM1, KLHL26, AXIN1, NR0B2, AMPD1, RRAGA, IGFBP1, CDT1, ITSN1, MBNL1, HAVCR1, ITGB6, USP1, COX7B, FXYD7, DTNA, COA1, HADHA, ITGB5, GM2A, ACKR4,
HS6ST1, TMEM63A, SNTB2, ADARB1, IBTK, CSNK1A1, CUL9, ACSL1, ARHGAP28, ATP6V1E1, BIRC5, ARL2BP, PGRMC1, IGFBP2, KNOP1, AK4, CUX1, ATP6V0E1, LAG3, IDH3B, DNASE1L1, ID3, KLK8, RBMS1, CDC42,
IQGAP1, QTGAL, HUS1, OTOF, BNIP3, KIF5C, NRXN3, CXCL2, NOX4, ADCK2, SHTN1, ALOX5, ITIH4, IMPDH1, ASXL2, CTTN, USP7, TFDP2, LMX1B, ARID4A, NR0B1, BMP4, ANO10, INPP5D, COX7C,
NRG1, MT3, MCTP1, KLF15, PTK2B, ADSL, NPM3

Set: CPC013 A549 6H-BRD-K76938712-10.0
